Gene set: AB-01-NB05_10uM
Species: Homo sapiens
Database: Harmonizome dataset NIBR DRUG-seq U2OS MoA Box Gene Expression Profiles
Description: Dose=10uM, Rosiglitazone, PPARgamma Agonists;Insulin Sensitizers targeting PPARA, PPARG (Novartis, 77999)
Link: https://pubchem.ncbi.nlm.nih.gov/compound/77999
Set type: drug perturbation
Association: gene-drug perturbation associations by differential expression of gene following drug perturbation
Measurement: gene expression by RNA-seq

Increased expression (1):
VAPA

Decreased expression (2):
SOX17 CPNE2
